Transcription-Replication Conflicts Principle Mycn-Driven GSE144285 2
Mus musculus, Enrichr library RNAseq Automatic GEO Signatures Mouse

Study: GSE144285
Set type: genes differentially expressed between conditions of a GEO RNA-seq study

Up-regulated or higher (250):
1110002E22Rik, 5031439G07Rik, Abca1, Abhd11, Abhd2, Abtb1, Abtb2, Acer2, Acot1, Acsl4, Add3, Agtr1a, Alox15, Als2, Ankrd23, Ankrd55, Apoe, Aqp11, Arhgap19, Arhgap22, Arhgap23, Arhgef12, Arid5b, Arl4c, B430305J03Rik,
Baz2a, Bbx, Bckdk, Bltp1, Casq2, Cbx7, Cc2d1b, Ccdc17, Ccng1, Ccng2, Ccrl2, Cd209c, Cd5l, Cdc14a, Cdc42ep4, Cdh19, Cdk19, Cln6, Clock, Clp1, Cnnm2, Cntrl, Cox6a2, Crtc3, Cryab,
Csmd1, Ctdsp2, Ctla2b, Ddit4, Ddit4l, Dennd2c, Dennd4a, Des, Dlc1, Dmxl1, Dnmbp, Dock10, Dock4, Dock9, Dpm1, Dtx4, Eda2r, Edil3, Endog, Enpp3, Erbin, Esrra, Fam181b, Fars2, Fbxl20,
Fbxl9, Fbxo32, Fbxo34, Fbxo8, Flvcr1, Fnip1, Foxn3, Foxo3, Fsd2, Galnt15, Gca, Gm13736, Gm1818, Gm18609, GM20499, Gm20517, Gm29609, GM43796, Gm45140, Gmpr, Gpnmb, Gpr37l1, H2bc22, Has3, Heca,
Hgsnat, Hps1, Hrc, Hspa12a, Hspb6, Hspb7, Hycc2, Iffo1, Il4i1, Jade2, Kcna1, Kcna2, Kctd9, Klhl24, Kremen1, Kxd1, Lama3, Laptm4b, Larp1b, Lars2, Lgr4, Lgr6, Lmbr1l, Lpcat2, Lpin1,
Lratd2, Lrch1, Lrig1, Lyz2, Man2c1, Map3k1, Map3k20, Marchf7, Mat2b, Micall1, Micall2, Miip, Mob3a, Myl1, Myom1, Napepld, Nipsnap2, Nrap, Nrip1, Ociad2, Oga, Olfml2a, Pacsin3, Pakap, Parp8,
Pcdhga2, Pcf11, Pcnx1, Pdcd4, Pde4d, Pdk1, Pdpr, Perm1, Phka1, Phldb3, Phlpp1, Pik3ip1, Pitpnc1, Plekha7, Plekhm3, Pomt1, Ppargc1b, Pptc7, Prkar2b, Prkcq, Prox2, Pstpip2, Ptprg, Rab5c, Rabgap1l,
Rassf3, Rassf8, Rbfa, Reln, Rmnd5a, Rnf141, Rnf169, Rnf19b, Rnf38, RP23-145I16.3, Rpl17-ps10, Rps2-ps6, Serinc5, Sesn2, Sesn3, Sgsm2, Sh2b3, Sh3pxd2b, Sipa1l1, Six1, Slc10a6, Slc16a6, Slc19a2, Slc25a30, Slc25a36,
Slc37a1, Slc3a2, Slc41a1, Slc44a2, Slc45a3, Slc6a6, Slc6a8, Slc9a7, Smurf1, Sox6, Spata2, Sphkap, Stard13, Sun2, Tcf7, Tet2, Tgfbr1, Tle3, Tlnrd1, Tmem123, Tmem151a, Tmem170b, Tmem203, Tmem254, Tmem81,
Tnnt1, Tnrc6b, Tpm2, Trib3, Trpm1, Txlnb, Txnrd3, Ubald1, Ubald2, Ulk2, Utrn, Vamp1, Vcam1, Vldlr, Vps11, Vps13b, Vps13c, Wbp1l, Zbed3, Zbed6, Zc3h6, Zc3h7a, Zfp217, Znrf2, Zswim4

Down-regulated or lower (250):
Ranbp6, Fdft1, Pigf, Pcp4, Pcdha1, Zfp1006, Gnb3, Mgat4c, Zfhx3, Mis12, Pcbd1, Hspa8, Rpsa-ps10, Gm3752, Fam120b, Tbx20, Ift70a1, Tsen15, Gm4149, Golt1b, Oscp1, Lman2l, Pcdha4, Top1, Cacna2d4,
Xkr6, Pacsin1, Gm57858, Plppr5, Snx16, Ccn2, Zbtb40, Fer1l5, Zdhhc8, Golm1, Prpf39, Prelid3b, Tbccd1, Med19, Dpysl2, Naf1, Tmem181b-ps, Foxj3, Cntn2, Chordc1, Acin1, Purg, Nhlh2, Gucy1b1, Gm15459,
Cep57l1, Vwa2, Tra2a, D130007C19Rik, Zfp383, Orc1, Psmg3, Zcwpw1, Abcb10, Lysmd1, Fam193a, Gpr179, Gdf1, Gm6565, Adgra1, Zscan18, Zfp329, 3110009E18Rik, Pdzrn3, Rnf112, Rpia, Cdc6, Tmeff2, Rtl5, Ube2n,
Trim39, Pdf, Slco3a1, Gm10273, BC034090, Gm14412, Mfap2, Gm12693, Samd1, Impa1, Dnaja1, Luc7l3, Srsf7, Pcdhgb4, Immp1l, Cfap36, Syt17, Rbm4b, Msantd4, Gm14411, Rbm12b2, Fbln1, Prnd, Chrna4, Asb1,
RP23-67F4.3, Trim46, Ntng2, Slx9, Prr3, Dctn3, Mphosph8, Septin5, Gfra3, Caly, Zfp582, Chek1, Srprb, Kras, Tmem181a, Gins3, Kcnd2, Afap1, Dnmt3a, Ddx31, Nherf4, Zfp1003, Srsf10, Zfp354c, Hmgcs1,
Hells, Slc30a6, Lypd1, Scn2b, Atp2b2, Surf6, Pcyox1l, Tmem179, Rbm4, Gm20716, Tmem169, Rbm5, Fdps, Gm15542, Ubxn2b, Mars2, Jagn1, Gm20939, Mrm1, Jmjd6, Ahsa2, Zfp180, Faim2, Ccnt2, Zfp112,
Ccne2, Wnt10a, Fras1, Nrep, Fxyd7, Klhl22, Zfp961, Tigar, 1500009L16Rik, Foxo6, Mettl16, Pnoc, Idi1, Creld2, Dnal1, Dynlt1c, Spef1, Ccnjl, Prpf3, Mfap4, Rpp25l, Igsf21, Gm10778, Usp21, Manf,
Tmem41b, Klhdc4, Msmo1, Pcgf1, Pdlim7, Hsph1, Gpr20, Tbx2, Jam3, Slc35a1, Serf1, Apex2, Stk36, Rnf138, Cabp7, Cacfd1, Zfp322a, Lypla2, Eif1b, Slc22a15, Rph3al, Zfp638, Mbd4, Kifap3, Gnb1l,
Rab3gap1, Gm14150, Gm6158, Asic4, Pdcl3, Mvd, Abhd10, Pold3, Zfp748, Shisal1, Far1, Insyn2a, Glra2, Cbx6, H2ac22, Slc35b1, Ndufaf4, Gm10123, Cyp51, Dynll1, H2az2, Urb1, Dbh, Amd1, Hyou1,
Rwdd2b, AK010878, Efnb2, Hr, Snrnp27, Mfap3l, Fam133b, Pop7, Ovca2, Ncbp3, Rrp8, Poglut2, Gm4631, Rbm12b1, Igfbpl1, Gtf2i, Marchf11, Cfap61, Lrrc41, Lamtor3l, Zfat, Gm28042, Alg8, Kcnj12, Qtrt2
